Gene set: PLK1
Organism: Homo sapiens
Source: Enrichr library LINCS L1000 CRISPR KO Consensus Sigs
Set type: genes differentially expressed after knockdown, knockout, mutation or overexpression of the named gene
Resource: https://maayanlab.cloud/sigcom-lincs/#/Download

Up-regulated or higher (241):
BRD8, KRT5, KRT23, TPX2, GPSM2, PTPRN2, CENPE, NOTCH2NLA, AZGP1, RALBP1, HMG20B, CAPG, MAP4K4, BCHE, CANT1, TWIST1, AMMECR1, EHF, PITPNC1, CELSR2, MYB, AREG, CCNA1, DDAH2, CKS2,
RUVBL2, KIF20A, AOC1, ACTN1, NAT1, STIL, DEFA4, NCAPD2, KLK11, CELSR1, EIF5B, MICAL1, CTSD, EGFL6, WWC1, FTH1, CHI3L1, G0S2, VPREB1, CD9, CEACAM8, DLGAP5, CTSV, NEK2, STK38,
SOX9, STC2, CEACAM6, ITPKB, SLC2A5, RRBP1, BIRC5, CTSZ, SMAD3, PADI2, MKNK2, ZNF165, PTGS1, SSH1, CA2, AURKA, PI3, SNAI2, SATB2, LGALS1, CCNA2, HSPA2, GLIPR1, ALOX15B, ANK2,
NUSAP1, CD86, CCNG2, HTRA1, HJURP, ECT2, SERPINA1, ACTN4, HOMER3, KIF15, PBK, STC1, BORA, PTX3, RTCA, PRC1, GREB1, UBE2S, C5AR1, TAOK3, ITGAM, RHOC, JMJD6, PTTG1, PHLDA1,
TGFBR3, GPR65, PTN, KIF18B, SCGB2A1, PRSS12, LTF, HMMR, CA12, S100A6, IGFBP5, MTF2, CCDC88A, P3H2, ALCAM, KLK10, EMX2, NCAPG, DNM1L, ADD3, DPEP1, MYBL1, KIF11, IFI27, PLAU,
GTSE1, CENPF, PPP2R5E, TTLL7, SCGB2A2, SERPINA6, CDCA8, TGIF1, GABRP, EGF, GMPR, CEP55, CPM, LAMP1, ERCC5, PLIN3, PFKFB3, LMO4, SPAG5, PTPRO, NT5E, TYRP1, CCNB2, DNAJB2, CDH17,
MAGEA1, CRISP3, CDH6, LEF1, NMU, ABCC10, NCF2, SLC14A1, ID1, NEO1, ACOT13, FCGBP, CDC25B, CDH1, MFSD12, MKI67, S100A12, DEPDC1, LRRFIP1, SORT1, BIRC3, SCGB1D2, CCNB1, NOSIP, BAMBI,
RACGAP1, YKT6, PLK2, KIF23, NCF4, ANKRD11, FOXD1, PLBD1, ANPEP, NHERF1, CDK19, SFRP1, SNAPC1, MT1G, ASPM, CLIC1, KIF4A, SAT1, CDC20, SERPINB2, ITGB4, PSRC1, TGFBI, TMEM158, KIF5B,
PSME4, ELF5, CTBP2, CLDN3, KLF5, KIF14, TPTE, BUB1B, AUTS2, SAP30, MT1X, GM2A, SSX1, LGALS3, AHCYL1, CRYBG1, TTK, OARD1, HMGB3, SLC12A2, BUB1, UCHL1, NDC80, GPM6B, TIMP1,
CLGN, SDC4, KPNA2, JPT1, ABCC4, CSRP2, SERPINA5, CDKN3, KIF18A, TAX1BP1, TP53I3, NCALD, DRC9, HMOX1, GGH, KAZN

Down-regulated or lower (249):
HLF, CPNE3, B4GAT1, MSH6, KLHDC2, PEG10, FASN, TMX4, DIMT1, RARRES2, METTL9, PPIF, CCL21, GINS2, TMEM106B, LCMT2, MYH10, FST, COXFA4L2, ASPN, MRPL3, RPA3, TMEM126B, BCLAF1, COL10A1,
MSL1, MCM2, ASB13, ASNS, MIS12, AKR1C2, SSPN, CENPT, KDM5D, SRSF6, RPL10, CD27, AP5M1, ESD, MLX, MXRA5, MAZ, ACAT2, TMEM106C, RPIA, DCTPP1, SMARCD3, IPO5, CCL2, SRC,
PLK1, ATF1, POLE2, SHMT2, LANCL1, DNAJB9, NCKAP1, PVALB, GOLGA8A, SNRK, FASTKD3, GRB14, PRDX2, SLC1A1, SRP72, CNIH1, PALB2, ZDHHC6, CXCL13, UBE2N, C7, MFAP2, MET, SFTPB, UNG,
NPTX2, EIF1AY, CNBP, OASL, FANCG, PEMT, MAPK1IP1L, CHRDL1, MACROD1, SMPDL3A, MRPS28, KRT10, TSPYL4, TFRC, ZHX2, ADGRF5, RALGAPA1, AKR1C1, TMEM100, GREM1, TARDBP, CAND1, ME1, STAT6, SUB1,
SGCE, CADPS2, SNCG, EIF1B, SCML1, FRZB, CYP26B1, MYO1D, CNOT3, PTPRM, PCNP, GRAMD1C, CAD, MCM9, DAPK1, SNRNP25, ANKRD46, UBR7, CCNE2, COX7A1, TMED7, OXCT1, STEAP1, RGS5, SMAD2,
SMAD4, TOR1AIP1, CDK4, MAP3K5, CNNM3, PFKL, AHR, CDC45, KRT17, DCK, IFIT1, UQCRC2, SLIT2, REEP1, CD200, NR1D2, PRELID3B, KLHL23, AKAP7, POU2AF1, MPZL2, IFIT5, STMN2, DEK, ALDH1A1,
NDUFAB1, BEX3, WEE1, VKORC1, AKR1C3, GCH1, ELOVL6, COL11A1, MRTFB, ANOS1, LMAN1, SST, HMGA2, COMP, RBBP4, RPS4Y1, PDGFD, TCIM, TRIM44, LPCAT1, HPRT1, HNRNPA1, SYNE2, KCNK3, SDC2,
CFH, SORBS2, RCL1, UBE2E3, YWHAE, NDUFA5, MYC, CA9, LACTB2, CALR, CDCA4, MRPS27, PLAC8, DACT1, COBLL1, AMIGO2, IFRD2, SLC29A1, MCM5, MTHFD1, GULP1, DCTN5, MCAM, SPON1, LIPA,
SFTPC, TOPBP1, ITPR3, SEH1L, CAV2, CAPZA2, NAA50, ADIRF, C3, ADH1B, CALD1, DNAJC12, MTCL1, GGA2, MX2, GSTA4, BST2, MAT2B, BTBD3, BGN, TMEM243, ATP5MC2, MCM6, CASD1, SRM,
SMARCB1, C2CD5, PLN, SLC19A2, PRIM1, KDSR, C1QTNF3, MCM3, FMO2, KCNS3, PIM1, OXA1L, HNMT, CDT1, NRXN1, USP1, PCGF2, LIG1, SF3B3, MDFIC, KLHDC3, GPC3, BET1, CDC6
